# Minodronic acid_NCI-H1573

Organism: Homo sapiens
Source: Harmonizome dataset Tahoe Therapeutics Tahoe 100M Perturbation Atlas
Set type: drug perturbation
Association: gene-drug perturbation associations by differential expression of gene following drug perturbation
Measurement: gene expression by RNA-seq

Minodronic acid perturbation in NCI-H1573 cell line (Tahoe Therapeutics)

Increased expression (100):
GRAMD1B, TXNRD1, CYP24A1, FAM13A, NDRG1, THSD4, SMAD3, CEACAM6, LRP1B, SEMA3C, ERO1A, GCLC, FNDC3B, NAMPT, GPRC5A, CES1, OSMR, LOC112694756, NFKB1, PKM, LANCL2, RICTOR, PDE4D, ELL2, ATP2B1,
PTPN12, MT2A, DOCK5, FHIP1A, JMJD1C, TSC22D2, NFKBIA, LRBA, ZNF292, FTH1, WDFY3, NR3C1, ZMYND8, GAPDH, IGFBP3, SIK3, MCL1, CEMIP, NGLY1, PITPNC1, RAPGEF2, MAP3K20, SEMA4B, PHLDA1, PM20D1,
RNF213, IMMP2L, TNFAIP8, VEGFC, TNRC6A, PDE8A, PHLDB2, P4HA1, TPD52, ZNF638, KMT5B, KANSL1, PHF21A, RUNX1, STK24, ARRDC3, EFNA5, SMYD3, MED13L, ADNP, ELF3, VMP1, TMEM165, FOXP1, TBC1D22A,
RNF145, HIVEP2, RNF149, ADAM9, AGPAT4, HELZ, PLOD2, NCKAP1, ATP11A, KYNU, EPAS1, ARHGEF12, XDH, YEATS2, PTPRM, ARID2, STRN3, CUL4A, UBA6, PLEC, NEDD4L, DDX17, MGAT5, KDM2A, KCMF1

Decreased expression (100):
- HSP90B1 (heat shock protein 90 beta family member 1)
- EGFR (epidermal growth factor receptor)
- HSPA5 (heat shock protein family A (Hsp70) member 5)
- LAMC2 (laminin subunit gamma 2)
- INTS6 (integrator complex subunit 6)
- BZW1 (basic leucine zipper and W2 domains 1)
- ATP1B1 (ATPase Na+/K+ transporting subunit beta 1)
- PTMA (prothymosin alpha)
- CANX (calnexin)
- ACTG1 (actin gamma 1)
- TPT1 (tumor protein, translationally-controlled 1)
- MYL12A (myosin light chain 12A)
- CAV1 (caveolin 1)
- S100A10 (S100 calcium binding protein A10)
- AHNAK (AHNAK nucleoprotein)
- RPS24 (ribosomal protein S24)
- NABP1 (nucleic acid binding protein 1)
- HSP90AA1 (heat shock protein 90 alpha family class A member 1)
- KRT18 (keratin 18)
- PDLIM5 (PDZ and LIM domain 5)
- ANXA2 (annexin A2)
- SP100 (SP100 nuclear body protein)
- NSUN6 (NOP2/Sun RNA methyltransferase 6)
- HOMER1 (homer scaffold protein 1)
- SCEL (sciellin)
- HERC4 (HECT and RLD domain containing E3 ubiquitin protein ligase 4)
- VCL (vinculin)
- GOLGB1 (golgin B1)
- DSPP (dentin sialophosphoprotein)
- AGR2 (anterior gradient 2, protein disulphide isomerase family member)
- LMO7 (LIM domain 7)
- ASPH (aspartate beta-hydroxylase)
- HDLBP (high density lipoprotein binding protein)
- RPS8 (ribosomal protein S8)
- RPL37A (ribosomal protein L37a)
- CALM1 (calmodulin 1)
- YWHAB (tyrosine 3-monooxygenase/tryptophan 5-monooxygenase activation protein beta)
- TPM4 (tropomyosin 4)
- FBXO11 (F-box protein 11)
- SLC9A1 (solute carrier family 9 member A1)
- RPL34 (ribosomal protein L34)
- GM2A (ganglioside GM2 activator)
- RPS3 (ribosomal protein S3)
- SEC61G (SEC61 translocon subunit gamma)
- RPL31 (ribosomal protein L31)
- ZSWIM6 (zinc finger SWIM-type containing 6)
- RPL11 (ribosomal protein L11)
- TMEM184B (transmembrane protein 184B)
- PTGS2 (prostaglandin-endoperoxide synthase 2)
- USP53 (ubiquitin specific peptidase 53)
- SENP5 (SUMO specific peptidase 5)
- RPS25 (ribosomal protein S25)
- RPL19 (ribosomal protein L19)
- EIF1 (eukaryotic translation initiation factor 1)
- RPLP1 (ribosomal protein lateral stalk subunit P1)
- PATJ (PATJ crumbs cell polarity complex component)
- ADAM32 (ADAM metallopeptidase domain 32)
- KRT86 (keratin 86)
- ARPC2 (actin related protein 2/3 complex subunit 2)
- PMM2 (phosphomannomutase 2)
- HNRNPA2B1 (heterogeneous nuclear ribonucleoprotein A2/B1)
- RSL1D1 (ribosomal L1 domain containing 1)
- SRP72 (signal recognition particle 72)
- GOSR2 (golgi SNAP receptor complex member 2)
- TRIM56 (tripartite motif containing 56)
- WNT2B (Wnt family member 2B)
- BLZF1 (basic leucine zipper nuclear factor 1)
- FZR1 (fizzy and cell division cycle 20 related 1)
- GOLGA3 (golgin A3)
- MTHFD2L (methylenetetrahydrofolate dehydrogenase (NADP+ dependent) 2 like)
- RPS27A (ribosomal protein S27a)
- CCND1 (cyclin D1)
- LAMB3 (laminin subunit beta 3)
- RAB1A (RAB1A, member RAS oncogene family)
- AHNAK2 (AHNAK nucleoprotein 2)
- STAT1 (signal transducer and activator of transcription 1)
- SLC12A2 (solute carrier family 12 member 2)
- PPIB (peptidylprolyl isomerase B)
- ARCN1 (archain 1 coat protein complex I subunit delta)
- ATF4 (activating transcription factor 4)
- EEF1B2 (eukaryotic translation elongation factor 1 beta 2)
- RPL9 (ribosomal protein L9)
- MCU (mitochondrial calcium uniporter)
- GFPT1 (glutamine--fructose-6-phosphate transaminase 1)
- LRRC23 (leucine rich repeat containing 23)
- VPS72 (vacuolar protein sorting 72 homolog)
- GNAS (GNAS complex locus)
- TRIP11 (thyroid hormone receptor interactor 11)
- RPLP0 (ribosomal protein lateral stalk subunit P0)
- EHBP1 (EH domain binding protein 1)
- IFI6 (interferon alpha inducible protein 6)
- KRT7 (keratin 7)
- RPL35A (ribosomal protein L35a)
- HLA-B (major histocompatibility complex, class I, B)
- HMGA1 (high mobility group AT-hook 1)
- MRPS35 (mitochondrial ribosomal protein S35)
- CAPN2 (calpain 2)
- ARF1 (ARF GTPase 1)
- PABPC1 (poly(A) binding protein cytoplasmic 1)
- SPIRE1 (spire type actin nucleation factor 1)
